# Stat5Bn642H Driver T-Cell Neoplasia GSE93847 2

Organism: Mus musculus
Source: Enrichr library RNAseq Automatic GEO Signatures Mouse
Set type: genes differentially expressed between conditions of a GEO RNA-seq study

Up-regulated or higher (250):
Drc1, Klrc3, Neb, Snrpn, Cip2a, D630039A03Rik, Cdca3, Txn1, Igsf23, Il2rb, Cdca7l, Fat1, Ttc7b, Atp5mc2, Tasl, Esco2, Akr1c13, 1500009L16Rik, Tmem37, N4bp1, Map6, Plce1, Ctla2a, Ighv1-55, Chst11,
1700025G04Rik, Ptpn13, Sgo1, Lgalsl, Gzmm, Il18r1, Birc5, Ccdc180, Knl1, Ccna2, Ect2, Acot7, Bub1b, Gzma, Dyrk4, Stc2, Stmn1, Ppm1j, Il2ra, Xbp1, Hopx, Mki67, Ccr2, Cym, Map3k8,
Osbpl3, Reep5, Cks1b, Trim13, Chil5, Hspbp1, Nutf2-ps1, Bcl2, Kif11, Get3, Ctnnd2, Trgc2, Lpin1, S100a6, Ska3, Tfdp1, Ifitm10, Il10rb, Ifngr1, Hmgb2, Fn3k, E2f2, Ifng, Slc16a2, Fasl,
Ptger3, St3gal4, Ccl5, Cdc20, S1pr5, Snx10, Gtse1, Trim30c, Sh3bgrl2, Ighg2c, Igkv5-43, Setbp1, Itpripl2, Trgc1, Itgb3, S100a13, Npas2, Klrc1, Igkc, Cenpe, Nacc2, Gm13237, Fcgrt, Bub1, Gcm2,
Myo3b, Pak6, Ighv1-72, Lrrk1, Etfbkmt, Ska1, Plac8, Cxcr3, Cdk6, Rad51, Ms4a6d, Kif15, Nt5e, Pfkp, Prr11, Ppp3cc, Sdf2l1, Depdc1b, F2r, Bbs9, Ccnb1, Lair1, Racgap1, Ncald, Dtl,
Acoxl, Atp10a, Tshz3, Slamf7, Samd3, Mdfic, Trdc, Gm17764, Dapk2, Il10ra, Aurkb, Tafa3, Scart2, Gldc, Pogk, Ccr5, AIM1, Abcb1a, Pclaf, Cdc45, Klre1, Slpi, Ctla2b, Kcnj8, Igkv5-39,
Lgals1, Uhrf1, F2rl2, Dlg5, Dut, Pak4, Thtpa, Phf11a, Rnf138, Tpx2, Cphx1, Dennd4a, Kntc1, Psrc1, Zdhhc2, Lilrb4a, Zcchc18, Pros1, Eomes, B4galt4, Ccnb2, Slc30a4, Myo6, Ly6c2, Top2a,
Fsd1l, Ifitm3, Ncaph, Asf1b, Id2, 5730507C01Rik, Lgals3, G0s2, Klra5, Cks2, Klra8, Wdr95, Klrb1c, Syt6, Hbegf, Dlgap5, Dusp5, Tefm, Aqp9, 1700001O22Rik, Lilrb4b, Pdlim4, Jchain, Septin8, Kirrel1,
Errfi1, Slc43a1, Cd160, Tbx21, Prelid2, Cdkn2c, Plek, Cdc6, Akr1c12, Ccdc136, Gzmb, Cdca8, Naip2, Gsto1, Armc2, Smyd2, Osm, Anln, Heatr9, Scart1, Il12rb2, Kcnk5, Rcn1, Serpina3g, Runx2,
Ryk, She, Kif20a, Il18rap, Jaml, Entpd1, Coxfa4l3, Ighg2b, Txndc5, Anxa2, Tspan31, Klrc2, Tnfsf8, Clstn1, Trgc4, Bcl2l1, Or6b13, Spag5, Sh3bp5, Kif2c, Nusap1, Ly6c1, Rrm2, Cdk1, Uck2

Down-regulated or lower (250):
Abca1, Abca3, Ccr9, Actn1, Adam6b, Adcy6, Afap1, Aff3, Afp, Aim2, Akt3, Als2cl, Amigo2, Ampd1, Ankrd55, Apbb2, App, Arhgap31, Arhgef12, Arrb1, Art2a, Art2b, Art4, Asap1, Atf7ip,
Bace1, Bach2, Bcl6, Bcl9, Bcor, Bpifa2, Bpifb2, Bpifb3, Calcrl, Cbr2, Cd209e, Cd72, Cd86, Cd9, Cdip1, Cep97, Cerk, Cerkl, Cflar, Chd2, Chn2, Chst15, Cnga1, Cnn3, Colq,
Cpm, Cripto, Ctdsp2, Cxcr6, Cxxc5, Cyp2s1, Dag1, Dlg3, Dnajc10, Dnajc6, Dstyk, Dusp10, Dusp2, Dusp6, Egr2, Eng, Ephx1, Ets2, Etv5, Ext1, Extl3, Fam234b, Fam3c, Fam8a1, Fgd6,
Fhip2a, Fmnl3, Fmo1, Frmd6, Gabrr2, Galnt6, Galnt9, Ggt5, Gm12185, Gpr68, Gpr83, Gprc5b, Gria3, Grm6, Gsn, H2-Ob, Hmg20a, Hoxa7, Hsdl1, Icos, Iffo2, Ifi208, Ifi213, Ifngr2, Igip,
Il1rl2, Il6st, Inpp4a, Insr, Ipcef1, Irf6, Irgm2, Irs2, Itga4, Itgae, Itpr2, Izumo1r, Jarid2, Kansl1l, Kcna2, Kcnc1, Kdm5b, Kmt5b, Ksr2, Lag3, Laptm4b, Ldhb, Ldlrad4, Ldlrap1, Lipa,
Lrrc1, Lrrc75b, Lypd6b, Lztfl1, Maml3, Map3k14, Map3k9, Map4k4, Map7, Mast4, Mcpt4, Med13l, Mfhas1, Mmp15, Mtss1, Nab2, Neurl3, Nfam1, Nhsl1, Nipal1, Nrip1, Ntrk3, Oasl1, Osbpl6, P2rx4,
Paqr7, Patj, Pcbp3, Pcsk1, Pde4b, Pde4d, Pecam1, Peli1, Pgghg, Phf24, Pip4k2a, Plcb4, Plekhg2, Pmepa1, Prkcb, Prkcz, Ptgfrn, Qpct, Rab11fip1, Ramp1, Rapgef4, Rapgef6, Rarg, Rasa2, Rcan3,
Rcn3, Rflnb, Rgcc, Rgs10, Rnf145, Rnf19a, Rreb1, Sall2, Sardh, Scml4, Selenop, Serinc5, Sertad2, Sesn3, Setx, Sfmbt2, Siglech, Ski, Slamf6, Slc12a7, Slc16a10, Slc27a6, Slc44a1, Slfn8, Snrk,
Snx9, Sox4, Spint2, Spred1, Spry4, Spsb1, Sptbn1, St3gal1, St8sia1, Sting1, Susd6, Tanc1, Tbc1d30, Tdrp, Tent5a, Tent5c, Tgfbr2, Timd4, Timp2, Tlr12, Tmie, Tnfaip3, Tox, Tpcn1, Tpsb2,
Trat1, Trib2, Trim56, Trpm1, Trps1, Tspan6, Tspan9, Ttc3, Usp6nl, Vangl2, Vgll4, Vipr1, Wls, Xkrx, Xpo6, Zbtb20, Zc3h12b, Zfp318, Zfp329, Zfp354c, Zfp53, Zfp592, Zfp763, Zhx2, Znrf1

Study: GSE93847
